LJP007 HEPG2 24H-amuvatinib-3.33
Homo sapiens, Enrichr library LINCS L1000 Chem Pert

Set type: genes differentially expressed after treatment with a drug or compound
Resource: https://clue.io/

Up-regulated or higher (45):
- TGFBR2 (transforming growth factor beta receptor 2)
- NEFL (neurofilament light chain)
- GREM1 (gremlin 1, DAN family BMP antagonist)
- MVP (major vault protein)
- APOD (apolipoprotein D)
- GLRX (glutaredoxin)
- LRP10 (LDL receptor related protein 10)
- PLAC8 (placenta associated 8)
- MAP1B (microtubule associated protein 1B)
- IER3 (immediate early response 3)
- ATP1B1 (ATPase Na+/K+ transporting subunit beta 1)
- KIFBP (kinesin family binding protein)
- ANXA5 (annexin A5)
- SQSTM1 (sequestosome 1)
- CTSB (cathepsin B)
- VLDLR (very low density lipoprotein receptor)
- ENO2 (enolase 2)
- EPS8 (EGFR pathway substrate 8, signaling adaptor)
- TNFRSF10B (TNF receptor superfamily member 10b)
- PRNP (prion protein (Kanno blood group))
- INPP1 (inositol polyphosphate-1-phosphatase)
- PLS1 (plastin 1)
- PHLDA1 (pleckstrin homology like domain family A member 1)
- DDX21 (DExD-box helicase 21)
- TGM2 (transglutaminase 2)
- EXOSC4 (exosome component 4)
- SERPINE2 (serpin family E member 2)
- GPX2 (glutathione peroxidase 2)
- MAOA (monoamine oxidase A)
- VAT1 (vesicle amine transport 1)
- TFF1 (trefoil factor 1)
- CEACAM6 (CEA cell adhesion molecule 6)
- DUSP6 (dual specificity phosphatase 6)
- RGS5 (regulator of G protein signaling 5)
- WSB2 (WD repeat and SOCS box containing 2)
- CDK5R1 (cyclin dependent kinase 5 regulatory subunit 1)
- SERPINE1 (serpin family E member 1)
- HOMER1 (homer scaffold protein 1)
- LAMB1 (laminin subunit beta 1)
- ADORA2B (adenosine A2b receptor)
- AREG (amphiregulin)
- BAG2 (BAG cochaperone 2)
- BCHE (butyrylcholinesterase)
- HS3ST1 (heparan sulfate-glucosamine 3-sulfotransferase 1)
- TFPI (tissue factor pathway inhibitor)

Down-regulated or lower (47):
- CADM1 (cell adhesion molecule 1)
- MSH2 (mutS homolog 2)
- EFEMP1 (EGF-like fibulin extracellular matrix protein 1)
- CLU (clusterin)
- DUSP22 (dual specificity phosphatase 22)
- CHAC1 (ChaC glutathione specific gamma-glutamylcyclotransferase 1)
- DHRS2 (dehydrogenase/reductase 2)
- ALDOA (aldolase, fructose-bisphosphate A)
- IGFBP5 (insulin like growth factor binding protein 5)
- GINS2 (GINS complex subunit 2)
- MELK (maternal embryonic leucine zipper kinase)
- FGFR2 (fibroblast growth factor receptor 2)
- KLK10 (kallikrein related peptidase 10)
- CFB (complement factor B)
- NR2F1 (nuclear receptor subfamily 2 group F member 1)
- MDFIC (MyoD family inhibitor domain containing)
- EGFR (epidermal growth factor receptor)
- TPBG (trophoblast glycoprotein)
- COL1A2 (collagen type I alpha 2 chain)
- MAN1A1 (mannosidase alpha class 1A member 1)
- PTGS2 (prostaglandin-endoperoxide synthase 2)
- TMEM97 (transmembrane protein 97)
- KLK11 (kallikrein related peptidase 11)
- SRI (sorcin)
- ADA2 (adenosine deaminase 2)
- GUSBP11 (GUSB pseudogene 11)
- TFAP2A (transcription factor AP-2 alpha)
- ARHGAP29 (Rho GTPase activating protein 29)
- NLRP2 (NLR family pyrin domain containing 2)
- AURKB (aurora kinase B)
- LPL (lipoprotein lipase)
- HMOX1 (heme oxygenase 1)
- KLK5 (kallikrein related peptidase 5)
- KLK8 (kallikrein related peptidase 8)
- CEBPA (CCAAT enhancer binding protein alpha)
- ALOX15B (arachidonate 15-lipoxygenase type B)
- KIFC1 (kinesin family member C1)
- AUTS2 (activator of transcription and developmental regulator AUTS2)
- NFIB (nuclear factor I B)
- KIF20A (kinesin family member 20A)
- TMSB15A (thymosin beta 15A)
- TAF15 (TATA-box binding protein associated factor 15)
- SCD (stearoyl-CoA desaturase)
- IDI1 (isopentenyl-diphosphate delta isomerase 1)
- CGA (glycoprotein hormones, alpha polypeptide)
- JCHAIN (joining chain of multimeric IgA and IgM)
- HMGCS1 (3-hydroxy-3-methylglutaryl-CoA synthase 1)
